A-Vietnam-1203_CIP048_RG4-2004(H5N1)NS1trunc124_1day-MOI-10^3_None_GSE44445
Homo sapiens, Harmonizome dataset GEO Signatures of Differentially Expressed Genes for Viral Infections

Study: GSE44445
Link: http://www.ncbi.nlm.nih.gov/geo/query/acc.cgi?acc=GSE44445
Set type: virus perturbation
Association: gene-virus associations by differential expression of gene following viral infection
Measurement: gene expression by microarray

Increased expression (300):
KRT12, TEX13A, CHRNA3, ATP1A4, ABTB3, PTGER2, KCNA5, MGAT4C, OR11A1, LOC101929469, LSM14B, CCDC7, CDH17, EDAR, TRIM6, GPR156, ADAMTS16, TRIM14, SYMPK, GLDN, DGKB, TRAPPC6B, PLEC, CLSPN, GRM1,
RGS12, UGT2B7, BPI, GPATCH1, UBR4, PRUNE2, RALGAPA2, CHRNA9, RGS20, CDC20B, DGKD, TDO2, PLAC1, NPY2R, EYA1, ILDR1, IL20RB, PCDH10, FOXE1, COL19A1, FGF6, TTC21B, FBXO43, SMIM17, SLC30A3,
PDE6C, FRG1, SPMAP2L, MTPN, NALCN, ZNF804A, TOMM70, CA10, TEAD1, ZMYND8, SH3YL1, CCL19, GPM6B, IKBKG, SSR3, TMEM207, IFRD1, CHRNA2, C17orf75, ADAM18, GLI3, TFEC, ZNF202, LOC102723903, DPYSL5,
ATP11A, SPATA16, SDHAF3, EMC9, USP40, TJP3, NPC2, TAFA2, ABCG1, KLHDC2, SULT4A1, OR1S1, SPRR3, RRH, APOA1, RUNX2, SLC25A28, C1QB, TFAP4, CHGB, KIF17, ARL6IP5, PPP1R17, ITGB3BP, PIGG,
NOX3, SLA, TLR8, PKD1L1, FBXO6, GTF3C3, CPSF4L, DAB2, FRMD4A, SOST, RPTN, ABCC4, PPEF1, TUBGCP5, SCRN3, PIP, CRABP2, RAB20, PPM1H, NUFIP1, FNIP2, GPHB5, CDX1, SPP2, GCNT2,
RASD1, AP3M2, ELAVL4, ALDH1L2, NSUN3, MPZL3, ZCCHC12, CACHD1, PDXK, ATP6V1G1, MAPK1IP1L, ARHGEF3, BIRC3, IL2RA, OPCML, LRP4, SLC17A1, BMP10, ILRUN, C5orf24, BBS12, NCS1, PARD3, KHDC1L, BHLHE22,
NFKBIA, DMRT1, MRPL30, HNF1A, MBP, UPP2, TTR, PROK1, SETD6, CTSO, PNMA2, OLIG1, ATG14, GRID2IP, AP1S2, RPE, GJB6, GRIN3B, POGLUT2, LPIN2, H2BW2, SNX12, ACSM1, DSC3, HSPA2,
CIMIP7, OFCC1, GSTCD, BTN2A2, DLX2, IGSF9, CYP2R1, C5orf63, OR4D6, VMP1, ZNF778, PLXNC1, NFKBIZ, ADAMTSL1, NUS1, CADPS, RAB3GAP1, CRTAC1, CLHC1, CRTC1, HOXC13, WNT3, TRPM1, PRR15L, SLC12A3,
LAMP3, TREM1, GPX5, TCTN3, IL33R, CPNE2, MRPL1, KCNMA1, UMOD, OR9I1, SFXN4, ARHGEF6, CFAP53, GBGT1, STK32B, ADM2, OR2D3, SEPTIN12, SCN2A, TMEM17, PAX1, SEMA4C, RAD9B, LIAT1, LRP1,
CXCL16, OTOA, TECPR2, PRSS45P, CORO2A, KIF5C, PROKR2, TLCD4, CABLES1, GPHN, CHD5, TXNDC9, ZNF18, NUP155, BMF, TEX12, ABCG8, ZIC2, CCDC138, ZNF3, SLC35F1, HSD17B2, SUSD1, PROZ, ANKRA2,
RNF169, PFKFB2, SPRED1, ZFP37, CNGB3, UCP3, KANK2, CES3, EIF4H, ANKRD42, PTN, CBLIF, CHCT1, CADM3, SASH1, TTC21A, SPATA19, COBLL1, CIMAP1C, DPY19L1, NHLRC1, RHCG, TBX15, HNRNPC, GTF2H5,
FUT2, NTS, COL10A1, IL1RAPL1, VGLL1, FCGR2A, ECE2, OR2K2, GNGT1, NOL7, WDR81, LGALS8, FMO1, ARID1B, GCM1, ACP3, EBF3, DOCK5, VXN, ZBTB7A, IRF2BP2, GSTO2, KPLCE, SPTLC2, CNDP1

Decreased expression (300):
OR6K2, CALML5, FAM90A1, PRPF3, RNF133, CIAPIN1, DENND4A, GLCCI1, CES5A, ASXL3, ATXN2, MAP4K4, GATAD1, GOLM2, ZNF22, PDZRN4, MRPS25, SLC6A6, CPT1B, EXOC2, CTDP1, TMEM245, MAPKAPK2, B4GALNT4, MAPK14,
DGKQ, ARHGEF15, ZNF706, PIGW, GAPVD1, PGP, DSG4, MYH13, PTPRM, KCNK5, PHF8, TRAF4, LIN28B, DNASE1, DACH2, EML3, ENTREP2, ZBTB46, DCUN1D2, C15orf61, KCTD4, RNF17, LYSMD4, COG1, TCHHL1,
DHX57, LBX2, AGPAT5, USPL1, CRKL, ATG4C, PRKD3, PACC1, IL17A, FUT9, TRMO, WT1, TMEM9, ZMYM4, PRR9, TMEM41B, SCN3A, HHEX, RET, MYF5, FBLN5, OR5D18, JAGN1, POU5F2, CSNK2A2,
ATP7A, CNOT1, S100PBP, MAGEB16, MRPL49, CAMSAP3, KTI12, CEP170, ITPR2, CDCA7, IQCF5, CDC23, OR7D4, MARS2, PIAS2, CA6, KIFC1, SNX18, SLC15A5, HCN3, AP3M1, TMEM64, UBE2W, TUSC2, FBXW7,
EPHA5, ZIC5, RPGRIP1, AKAP8, VANGL2, OR7C1, RIMKLB, A1BG, SLC24A2, C14orf39, VASH2, NFAT5, LEAP2, LTN1, ADAM29, GPR137B, OR9G4, SEMA6D, DMKN, UGT8, UTP25, WDR37, AMMECR1L, LRFN2, DBX2,
HACD1, HIPK4, CXXC4, MSL1, DISP2, INPPL1, UQCC4, IZUMO1, ZNF846, FAM171B, RBM12B, FANCM, NXNL1, TMEM215, ATP2A1, PMCH, CHD6, CASKIN1, LPAR4, ME3, HOXC9, KIF3B, MAN2B1, IDH3G, NUDT11,
NUP35, EMSY, DHX33, OR4M1, SYS1, XPO5, ACAD9, PBRM1, ITGA1, SPICE1, HPDL, OR4K15, FREM2, CDK7, TMEM135, RNF25, ADAM2, YTHDF3, NSUN4, MTF1, GPR150, NLGN1, PLAAT1, HJV, ADAMTS5,
NOL4, C19orf53, STYX, MFAP3L, ANKRD53, OR2H1, RIOX1, RBM20, AP3B2, UBA5, PTH2R, OPN4, MYBPC1, GRM3, CDCP2, TRAF3IP2, ZDBF2, SSNA1, IGFBP3, XPR1, TMEM69, LATS2, RPL23, MEIOC, BCL6B,
RPUSD2, GPR31, RORB, CAPN8, SCUBE3, NCBP3, NR2C1, IDH3A, RNF185, VDAC1, TBX20, MUC15, GCN1, SFMBT2, P4HB, KCND2, CAND2, NKX2-5, SART1, DMXL1, ACOX3, CCNL2, THAP2, ERCC4, TBXT,
ZSCAN18, RIC3, SPAG9, SGPL1, PANX3, OR8B12, PSMB3, DHODH, PTPN4, MED22, HOXB13, MAX, RNF141, ASB11, ELAVL2, PIN1, BAHD1, ZSCAN21, MRPL34, F13B, FBXO46, LOC730159, LMBR1, TAF1C, OBI1,
TAGLN3, ZNF655, POP5, LRRC3B, OR51I1, EIF1AD, USP16, TMPRSS5, SLC18A2, CFAP107, HNMT, KBTBD12, PIGX, MRGPRX1, ITFG1, PFN2, NBEA, AGXT, CS, TMX4, RHBDL1, ARHGEF12, MOAP1, NIPBL, HOXB1,
AMOT, SYT4, EPHA4, POLH, SEC23A, CIMIP2A, ARHGEF39, DAGLB, EPX, GATA4, AADAT, MAP4K5, PTPRK, SYNJ2, GPR20, ST3GAL6, HGD, AKAP1, DONSON, PRICKLE2, CSTF3, FBXO28, STPG4, CDH2, FBXL18
